# verapamil

Organism: Homo sapiens
Source: DSigDB
Evidence: expression signature from Connectivity Map microarrays

Down in HL60 cells (8):
BUB1, CENPA, AK2, DCAF7, CDC20, GNL3L, SLC35F6, ATM

Up in HL60 cells (1):
- CXCL8 (C-X-C motif chemokine ligand 8)

Down in MCF7 cells (55):
SPEN SET HSPA1B SENP6 TAB2 PPID CCDC47 KRAS CTBP2 RRP1B NUP50 SETP4 CDC50B HELLS UBQLN2 RAN SRSF7 CDC73 MAP7 SLBP CHTOP UNC50 EIF4E CAMSAP2 CHSY1
UBP1 NRIP1 KNOP1 TDG CDC6 NOC3L DPY19L4 RAP2C SDF4 USP16 RBM12 CDKN1B ACTR3 HNRNPH3 OSR2 CDC23 SUCLA2 NDFIP1 IVNS1ABP SLTM MTO1 PALLD HSPA1A GTF2H1 DENR
ACSL3 DARS1 STAT1 GALNT7 MAP3K7

Up in MCF7 cells (17):
- RPLP2 (ribosomal protein lateral stalk subunit P2)
- RPS10 (ribosomal protein S10)
- APOH (apolipoprotein H)
- EIF5A (eukaryotic translation initiation factor 5A)
- EEF1D (eukaryotic translation elongation factor 1 delta)
- B4GALT1 (beta-1,4-galactosyltransferase 1)
- COX5B (cytochrome c oxidase subunit 5B)
- RPS11 (ribosomal protein S11)
- TCF3 (transcription factor 3)
- H3-3A (H3.3 histone A)
- AGER (advanced glycosylation end-product specific receptor)
- RPL27A (ribosomal protein L27a)
- LINC00273 (long independently transcribed non-coding RNA 273)
- H2AX (H2A.X variant histone)
- RPL14 (ribosomal protein L14)
- RMND5B (required for meiotic nuclear division 5 homolog B)
- THAP3 (THAP domain containing 3)

Down in PC3 cells (3):
- LINC00273 (long independently transcribed non-coding RNA 273)
- ATM (ATM serine/threonine kinase)
- PRPF31 (pre-mRNA processing factor 31)

Up in PC3 cells (6):
ELOC EID1 PPBP TMED7 TMED7-TICAM2 WWP1
